ARAF
Homo sapiens, Harmonizome dataset LINCS L1000 CMAP CRISPR Knockout Consensus Signatures

A-Raf proto-oncogene, serine/threonine kinase. This proto-oncogene belongs to the RAF subfamily of the Ser/Thr protein kinase family, and maybe involved in cell growth and development. Alternatively spliced transcript variants encoding different isoforms have been found for this gene.[provided by RefSeq, Jan 2012] (NCBI Entrez Gene Database, 369)

Link: https://ncbi.nlm.nih.gov/gene/369
Set type: gene perturbation
Association: gene-gene associations by differential expression of gene A following perturbation of gene B
Measurement: gene expression by L1000 assay

Increased expression (250):
FASN, IGFBP5, NFATC3, FGFR3, LTF, RAPSN, RXRA, SCD, ANXA6, CHI3L1, OLFM4, LMNB2, PRC1, KIF20A, PRKDC, LGR5, S100A8, PSRC1, ICMT, ZBTB18, ENO2, SLC37A4, HMGB1, LRIG1, TOP2A,
INSIG1, IDH2, NUSAP1, GNA11, TARDBP, CD320, FOXM1, FXYD6, COPS7A, LIG1, DPYD, SLC35E2B, KIF15, LRBA, RPS4Y1, RPA1, CIT, PKM, DLGAP5, ANP32E, DGKZ, ABCB6, HDAC6, ZDHHC6, ARID1A,
LBR, YKT6, MACROD1, H1-0, SLC2A4RG, MCM6, KAZN, DHFR, NCAPD3, GTSE1, FADS1, DCXR, BIRC5, FEN1, TRIB2, CENPF, DVL1, ACAT2, OLFM1, RRM1, MTHFD1, NSD2, AKT1, PFKL, ALDH4A1,
TIMELESS, SDC1, CDC25B, NEK2, TCFL5, CCNF, KIF18B, KIF1B, H1-10, PRRC2B, JAG2, IMPA2, HADHA, LMNB1, CYP4F3, NELFB, CEP55, RERE, KIF11, KHK, NRGN, CADPS2, EFNB2, PHF1, TUBB4B,
H2AZ1, SYNE2, HNRNPA3, PAXIP1, CD9, FAM3C, GINS1, DEAF1, CDC7, AZU1, SLC5A6, LSS, SRSF7, NR2F1, DNMT1, CBX5, PPP3CB, ACAD8, SKP2, EPHB2, ENC1, SRRM1, SRRM2, MMP12, PLAT,
MLEC, BNIP3, GLO1, NUCKS1, ZNF274, KCND3, NCAPG2, ATP1A1, CEACAM8, S100A2, CCNB2, RNH1, TTC3, KIF4A, P4HB, GPSM2, RNASE2, FCN1, PRRC2A, PRKCB, CPSF1, DEK, FAM234B, MELK, BTBD2,
SLIT2, APMAP, LEPR, WDR7, CLSTN1, GLUL, MNDA, TMEM109, PSIP1, SSRP1, BCHE, ACTN1, XRCC6, TMEM106C, HLA-DQA1, CDK14, GABBR1, RTN3, ELANE, FLNA, GET1, PRPF4, FARP1, H2AX, HNRNPR,
EIF3B, CROCCP2, IPO5, CCDC92, IQCE, MCM2, CUEDC1, DBF4, HMGB2, TRRAP, TPSAB1, NAGA, SMARCA4, EPHB4, GLB1L2, GALNT11, PTMS, RACGAP1, MAZ, NUP188, THAP12, KDM5D, CAMP, ASPM, SIRT3,
POLE, TCEA2, USP1, BPI, TROAP, NUDT11, EFHD2, MAN1A2, PLCB3, MCM3, IGFBP4, HS3ST1, ELOVL6, PRTN3, AKR7A2, TECR, LTA4H, THAP11, NSMF, NEO1, MPRIP, SLC39A6, GSAP, TRMT5, NHERF1,
DNAJC9, CDC42BPB, ANP32A, CCNA2, PRR7, FGL2, PGD, OGDH, KLHDC3, PIEZO1, EIF4H, LUC7L3, RAD23B, IGFBP2, RNF130, PTPRD, PRMT2, TRIM37, CKAP2, IPO9, SUB1, XPO7, IL27RA, NCAPD2, SMC4

Decreased expression (249):
IFI27, HSPA1A, ISG15, IFI6, ATF3, IFIT1, IFIT3, MX1, CDKN1A, ISG20, RELB, MAGEA3, LGALS3BP, TM4SF1, CXCL8, MVP, HSPB8, IFI44L, H2AC6, DEFB1, TENT5A, BST2, POLDIP2, ANXA1, CHAC1,
IFI44, GNG11, HERC6, GPRC5A, OAS1, TIPARP, MX2, TNFAIP3, CRYAB, DDIT3, CD55, RPS27L, BIK, SERPINB2, SP110, CHGB, AIM2, ASS1, SERPINB1, RSAD2, PRSS23, TSPAN8, HSPA2, VAMP8, OAS2,
MT1X, PMAIP1, OASL, SPINK1, MAGEA1, CYP4B1, RTP4, ADIRF, CLIC5, SAMD9, CXCL2, H2BC12, FGB, MT1F, SP100, SCGB2A1, PPP1R15A, H2BC5, CLU, GADD45A, IRF7, IER5, THBS2, ECM1, MAP1LC3B,
TCIM, LMCD1, HSPB1, MAL, HSPA6, SAT1, DKK1, GATA6, F2RL1, RAB9A, ELF1, LAMP3, LY96, KLF6, ELL2, TRIM22, CTTN, PARP12, IFIT2, IFIH1, CXCL13, CREM, H1-2, INPP4B, CFB,
IL1B, MT1G, MAFF, EGR2, ADAMTS1, NEU1, KLK10, KRT18, CXCL10, CLEC2B, ABHD4, RFTN1, UCP2, TFPI2, ZMAT3, MMP19, PSMB8, IRF9, IL32, MCL1, LSM5, PTHLH, HTR2B, S100P, DNAJC12,
SQSTM1, CNOT4, PTP4A1, GAB2, MAGEA12, TAC1, ASNS, EIF5A, MIR22HG, SLC30A1, CCL20, ABCA8, TMEM140, SLC7A11, ADM, TAGLN2, GCH1, RIGI, BIRC3, NFKBIA, REL, FHL2, SERPINA5, GPR137B, DUSP10,
DNAJB2, IL1R2, MRPL18, LCP1, TCTA, IFI35, CSRP2, MYO1B, TSC22D1, DNAJB1, FEZ1, NAT1, ROBO1, TAP1, TUFT1, EGR1, TFRC, KYNU, TNFRSF12A, SCGB2A2, TRIM38, CALB1, FOXO1, SYT1, ABCG2,
PIEZO2, SERPINE1, DAXX, KLK11, CA2, FABP5, S100A10, ETFB, HMOX1, MT2A, AQP3, TIMP2, PDK4, UPP1, FGA, COL15A1, TUBB2A, RAB11FIP1, SLC12A2, MYO1C, WARS1, EFNA1, SSX1, PTGDS, ARHGEF3,
LAMA2, MLLT11, CLEC3B, PLIN2, GULP1, MICB, CCR7, XIC, PIK3IP1, CTSC, COQ10B, PERP, KLHL24, HSPE1, CCDC6, EPAS1, AKAP12, TGIF1, SSBP2, AMIGO2, TRANK1, SPATS2L, ATP5F1E, MT1HL1, ITIH5,
FN1, CARMIL1, SLPI, ATOX1, TNFRSF10B, TPD52L1, H2BC9, EIF2S3, DDX60, CHP1, FTH1, IGF2BP3, SH3GLB1, TSPAN13, REEP5, EGFL6, LIMS1, CCN2, ETNK1, BCL3, GCNT3, GOLT1B, GLRX, AGT
